Organism: Homo sapiens
Source: Harmonizome dataset LINCS L1000 CMAP Chemical Perturbation Consensus Signatures
Set type: small molecule perturbation
Association: gene-small molecule associations by differential expression of gene following small molecule perturbation
Measurement: gene expression by L1000 assay

Increased expression (45):
- TLR4 (toll like receptor 4)
- GASK1B (golgi associated kinase 1B)
- SYNGR3 (synaptogyrin 3)
- GALK2 (galactokinase 2)
- MAN2B2 (mannosidase alpha class 2B member 2)
- MSH3 (mutS homolog 3)
- MINDY2 (MINDY lysine 48 deubiquitinase 2)
- MDM2 (MDM2 proto-oncogene)
- EXOC7 (exocyst complex component 7)
- IL5 (interleukin 5)
- HOXB6 (homeobox B6)
- TMEM144 (transmembrane protein 144)
- TMC6 (transmembrane channel like 6)
- WDR7 (WD repeat domain 7)
- ZMYM6 (zinc finger MYM-type containing 6)
- TERF2 (telomeric repeat binding factor 2)
- ARHGAP24 (Rho GTPase activating protein 24)
- FTO (FTO alpha-ketoglutarate dependent dioxygenase)
- FA2H (fatty acid 2-hydroxylase)
- ITPK1 (inositol-tetrakisphosphate 1-kinase)
- SLC44A1 (solute carrier family 44 member 1)
- ATP2C2 (ATPase secretory pathway Ca2+ transporting 2)
- ENOPH1 (enolase-phosphatase 1)
- EVI5 (ecotropic viral integration site 5)
- GALNS (galactosamine (N-acetyl)-6-sulfatase)
- PREX2 (phosphatidylinositol-3,4,5-trisphosphate dependent Rac exchange factor 2)
- ITFG1 (integrin alpha FG-GAP repeat containing 1)
- HNRNPDL (heterogeneous nuclear ribonucleoprotein D like)
- CCDC86 (coiled-coil domain containing 86)
- IFNA6 (interferon alpha 6)
- GIMAP4 (GTPase, IMAP family member 4)
- RCBTB1 (RCC1 and BTB domain containing protein 1)
- SIRPG (signal regulatory protein gamma)
- IKZF1 (IKAROS family zinc finger 1)
- NFYB (nuclear transcription factor Y subunit beta)
- MAP3K1 (mitogen-activated protein kinase kinase kinase 1)
- PCCA (propionyl-CoA carboxylase subunit alpha)
- PLSCR3 (phospholipid scramblase 3)
- IMPG1 (interphotoreceptor matrix proteoglycan 1)
- ADPRM (ADP-ribose/CDP-alcohol diphosphatase, manganese dependent)
- SAV1 (salvador family WW domain containing protein 1)
- BLTP3B (bridge-like lipid transfer protein family member 3B)
- PRRG1 (proline rich and Gla domain 1)
- CFTR (CF transmembrane conductance regulator)
- BACE1 (beta-secretase 1)

Decreased expression (89):
- FSD1 (fibronectin type III and SPRY domain containing 1)
- PRY (PTPN13 like Y-linked)
- HS2ST1 (heparan sulfate 2-O-sulfotransferase 1)
- CHAT (choline O-acetyltransferase)
- INHA (inhibin subunit alpha)
- ID4 (inhibitor of DNA binding 4)
- LUZP4 (leucine zipper protein 4)
- CLTC (clathrin heavy chain)
- KLHDC8A (kelch domain containing 8A)
- CCHCR1 (coiled-coil alpha-helical rod protein 1)
- IL18BP (interleukin 18 binding protein)
- KRTAP5-9 (keratin associated protein 5-9)
- NXPH3 (neurexophilin 3)
- GJA5 (gap junction protein alpha 5)
- B3GNT4 (UDP-GlcNAc:betaGal beta-1,3-N-acetylglucosaminyltransferase 4)
- KIAA1614 (KIAA1614)
- DSE (dermatan sulfate epimerase)
- TOP1 (DNA topoisomerase I)
- CSDC2 (cold shock domain containing C2)
- PADI1 (peptidyl arginine deiminase 1)
- FSTL4 (follistatin like 4)
- RPLP1 (ribosomal protein lateral stalk subunit P1)
- B9D2 (B9 domain containing 2)
- NPFFR1 (neuropeptide FF receptor 1)
- ODF1 (outer dense fiber of sperm tails 1)
- C3orf36 (chromosome 3 putative open reading frame 36)
- SUPT3H (SPT3 homolog, SAGA and STAGA complex component)
- CACNA1H (calcium voltage-gated channel subunit alpha1 H)
- SLC5A2 (solute carrier family 5 member 2)
- CRNN (cornulin)
- PDE4C (phosphodiesterase 4C)
- LINC00574 (long independently transcribed non-coding RNA 574)
- PCDHGA10 (protocadherin gamma subfamily A, 10)
- COX7C (cytochrome c oxidase subunit 7C)
- ZIM2 (zinc finger imprinted 2)
- DNAJA3 (DnaJ heat shock protein family (Hsp40) member A3)
- SLC2A6 (solute carrier family 2 member 6)
- KRT33B (keratin 33B)
- OVOL1 (ovo like transcriptional repressor 1)
- GSTA1 (glutathione S-transferase alpha 1)
- SHBG (sex hormone binding globulin)
- ADAM11 (ADAM metallopeptidase domain 11)
- ANGPT4 (angiopoietin 4)
- CHRNA2 (cholinergic receptor nicotinic alpha 2 subunit)
- RPRM (reprimo, TP53 dependent G2 arrest mediator homolog)
- SZRD1 (SUZ RNA binding domain containing 1)
- NPAP1 (nuclear pore associated protein 1)
- OR3A3 (olfactory receptor family 3 subfamily A member 3)
- CYP19A1 (cytochrome P450 family 19 subfamily A member 1)
- ARL4D (ARF like GTPase 4D)
- CACNA1F (calcium voltage-gated channel subunit alpha1 F)
- VWA7 (von Willebrand factor A domain containing 7)
- DKKL1 (dickkopf like acrosomal protein 1)
- TUBA1C (tubulin alpha 1c)
- TUBA1B (tubulin alpha 1b)
- PPP4C (protein phosphatase 4 catalytic subunit)
- DHX40 (DEAH-box helicase 40)
- XPNPEP2 (X-prolyl aminopeptidase 2)
- PXMP4 (peroxisomal membrane protein 4)
- CTSE (cathepsin E)
- GNB3 (G protein subunit beta 3)
- GPR135 (G protein-coupled receptor 135)
- ACRV1 (acrosomal vesicle protein 1)
- HRH3 (histamine receptor H3)
- AAMP (angio associated migratory cell protein)
- GDPD3 (glycerophosphodiester phosphodiesterase domain containing 3)
- ARHGEF38 (Rho guanine nucleotide exchange factor 38)
- CLDN15 (claudin 15)
- HOXC5 (homeobox C5)
- CLDN17 (claudin 17)
- NCS1 (neuronal calcium sensor 1)
- PCDHB11 (protocadherin beta 11)
- FGF4 (fibroblast growth factor 4)
- CST8 (cystatin 8)
- DRICH1 (aspartate rich 1)
- PLA2G2E (phospholipase A2 group IIE)
- ECE2 (endothelin converting enzyme 2)
- P2RX2 (purinergic receptor P2X 2)
- MAP3K19 (mitogen-activated protein kinase kinase kinase 19)
- MAP2 (microtubule associated protein 2)
- CCDC70 (coiled-coil domain containing 70)
- PLA2G4A (phospholipase A2 group IVA)
- ABI2 (abl interactor 2)
- JAM3 (junctional adhesion molecule 3)
- PPM1E (protein phosphatase, Mg2+/Mn2+ dependent 1E)
- IL19 (interleukin 19)
- PTGER1 (prostaglandin E receptor 1)
- SLURP1 (secreted LY6/PLAUR domain containing 1)
- RPL27 (ribosomal protein L27)

Gene list: BRD-K31589685
